# CRCGN015_MCF10A.WT.HP_24H:H20

Organism: Homo sapiens
Source: Harmonizome dataset Carcinogenome Chemical Perturbation Carcinogenicity Signatures
Set type: small molecule perturbation
Association: gene-small molecule perturbation associations by differential expression of gene following small molecule perturbation
Measurement: gene expression by L1000 assay

estradiol 34.78 um perturbation at 24 h in MCF10A.WT.HP (Carcinogenome)

Increased expression (38):
IKBKE, TBPL1, PLEKHJ1, TGFBR2, SMIM40, RIC8A, EMSY, PLEK2, EIF4EBP1, SREK1IP1, UTRN, FBXO11, MILR1, PKN1, NES, UFD1, TPSG1, VPS26C, PLPBP, PKD2L1, TMEM230, BAK1, ASH2L, PDE8B, POC1B-GALNT4,
SRPRA, TRAPPC11, FGD6, UTP14A, HOXA4, OCRL, CCL24, RASA2, TMPRSS5, RBBP9, GTF2F2, UFSP2, NARS2

Decreased expression (26):
ADI1, PGAM4, G3BP1, TIMM9, ERBB2, MCM3, ARID4B, TGFBR3, RAB11FIP5, GDF15, TIMP1, CEBPA, RRAGA, LOXL1, PFKP, SYNE2, TSPYL4, COPS7A, ZBED1, NEMF, HEATR1, RLIM, CREG1, KLHDC4, PABPC3,
MAIP1
